# PPARD KO MOUSE GSE16048 CREEDSID GENE 81 UP

Organism: Mus musculus (genes given as human orthologs)
Source: ChEA3 benchmark signatures
Content: genes that go up after a single transcription factor is knocked out, knocked down or overexpressed (GEO study)

Genes (276):
AASS, ABTB2, ACOD1, ACSF2, ACVR1C, ADARB2, ADGRF1, ADGRF5, ADGRG6, ADM, ADM2, ADORA2B, AHNAK, AICDA, AIF1, AK4, ALDH9A1, ANTXR1, APOB, APOBEC1, APOLD1, AQP4, ATP11C, ATP8A1, AVPI1,
B3GALNT1, B3GALT1, B3GALT5, BCAT1, BHLHE40, BRINP1, C1QC, C2, C3, CALHM6, CASP1, CBLC, CCDC146, CCL11, CCL3, CDH17, CEP85, CFTR, CHST9, CISH, CKS1B, CLDN2, CLDN8, CLEC12B, CLEC1B,
CNTN3, CP, CPXM2, CRADD, CRIP1, CRISPLD2, CRYBB3, CSF2RB, CTHRC1, CTSS, CTTNBP2, CXCL10, CXCL11, CXCL2, CXCL3, CXCL5, DAPP1, DCT, DERL3, DIPK1A, DNAH8, DPYS, EFNA5, EHHADH, ELAVL2,
ELMO1, ENOX1, ENPP2, ENTPD2, F8, FAM163A, FBLN7, FCGR3A, FGA, FGFR2, FGL2, FIBIN, FMO1, FZD4, GAD2, GADD45B, GATM, GBP6, GDF3, GDPD3, GEM, GFRA3, GLA, GMPPB, GPC6,
GPD1L, GPM6A, GPR26, GREM2, GRHL1, GSDMA, H2BC6, H2BP2, HAMP, HCAR2, HCN1, HILPDA, HOPX, HSD11B1, HSD3B7, ICAM1, ID4, IFI44L, IFIT2, IFIT3, IGFALS, IGFBP3, IGSF5, IL13RA1, IL1RAP,
IL1RN, IL33, IL6, INSL6, ITGA6, IVD, KCNA2, KCNE4, KCNJ5, KCNK10, KIRREL3, KL, KRT85, KRTAP13-1, LACC1, LCN2, LCP1, LGMN, LONRF3, LRATD1, LRCH2, LRRC8C, LRRTM2, LTF, MAL2,
MAP7D2, MAPK4, MATN2, MCFD2, MCTP1, MEDAG, MFAP3L, MNDA, MORC1, MRC1, MTERF2, MTMR10, MYO3A, NACC2, NEB, NEBL, NUDT10, NUP93, OASL, OAT, OSBPL6, OVOL2, P2RY14, PALLD, PANX1,
PCDHAC1, PDE7B, PDE8B, PDPN, PENK, PFKFB4, PFKP, PLA2G7, PLAC8, PLAU, PLET1, PLPPR5, PPM1E, PPP2R2B, PRKAR2B, PROS1, PRR5L, PRUNE2, PSTPIP2, PTGER3, PTGER4, RAB3C, RAP2B, RASGRP1, RASL11B,
RBP1, RERG, RETREG1, RGS1, RNF150, RPH3A, RPS6KA5, RSAD2, RSPH9, SAA1, SAA3P, SAT1, SCN9A, SCNN1G, SERINC5, SFTPD, SH2D4B, SLC26A4, SLC2A13, SLC31A1, SLC39A11, SLC40A1, SLC41A2, SLC6A8, SLC7A7,
SNTG2, SOAT1, SOCS2, SOX11, SPACA1, SPIC, SPP1, SPRR1A, SRBD1, ST14, ST3GAL5, STOM, SUGCT, SVIL, SYCE2, SYCP3, SYNPR, SYT10, SYTL3, TBC1D9, TENM4, THBD, TIFA, TMEM117, TMEM169,
TMEM178A, TMEM207, TMEM255A, TMEM40, TMEM47, TNFAIP8, TNFRSF11B, TNFRSF9, TNIP1, TPD52L1, TPH1, TPH2, TRIM15, TTYH1, UGT1A10, USP18, VGLL4, VNN3P, VWA5A, WIPF1, WIPI1, WNT5B, XDH, ZC3H12D, ZCCHC12,
ZDHHC22
